# CPC007 A375 6H-ncgc00185684-02-10.0

Organism: Homo sapiens
Source: Enrichr library LINCS L1000 Chem Pert
Set type: genes differentially expressed after treatment with a drug or compound
Resource: https://clue.io/

Up-regulated or higher (89):
- AAMDC (adipogenesis associated Mth938 domain containing)
- ABR (ABR activator of RhoGEF and GTPase)
- ACSF2 (acyl-CoA synthetase family member 2)
- ACTG1 (actin gamma 1)
- ADCY2 (adenylate cyclase 2)
- ADD3 (adducin 3)
- ADH5 (alcohol dehydrogenase 5 (class III), chi polypeptide)
- ALDOB (aldolase, fructose-bisphosphate B)
- ALPK3 (alpha kinase 3)
- ANP32A (acidic nuclear phosphoprotein 32 family member A)
- AP2S1 (adaptor related protein complex 2 subunit sigma 1)
- APOE (apolipoprotein E)
- ASPH (aspartate beta-hydroxylase)
- ASRGL1 (asparaginase and isoaspartyl peptidase 1)
- ATP2A3 (ATPase sarcoplasmic/endoplasmic reticulum Ca2+ transporting 3)
- ATP2B1 (ATPase plasma membrane Ca2+ transporting 1)
- C11ORF48
- C2CD5 (C2 calcium dependent domain containing 5)
- C5 (complement C5)
- CACYBP (calcyclin binding protein)
- CBLL1 (Cbl proto-oncogene like 1)
- CCL25 (C-C motif chemokine ligand 25)
- CD40 (CD40 molecule)
- CDH3 (cadherin 3)
- CDHR1 (cadherin related family member 1)
- CEP76 (centrosomal protein 76)
- CHRNA9 (cholinergic receptor nicotinic alpha 9 subunit)
- CLEC4A (C-type lectin domain family 4 member A)
- CLTA (clathrin light chain A)
- COL8A2 (collagen type VIII alpha 2 chain)
- CPD (carboxypeptidase D)
- CR2 (complement C3d receptor 2)
- CROCC (ciliary rootlet coiled-coil, rootletin)
- CRTC1 (CREB regulated transcription coactivator 1)
- CRY2 (cryptochrome circadian regulator 2)
- CYP2W1 (cytochrome P450 family 2 subfamily W member 1)
- DCAF10 (DDB1 and CUL4 associated factor 10)
- DDR2 (discoidin domain receptor tyrosine kinase 2)
- DICER1 (dicer 1, ribonuclease III)
- DNM1L (dynamin 1L)
- DNMT3L (DNA methyltransferase 3 like)
- DRD2 (dopamine receptor D2)
- DSG2 (desmoglein 2)
- DYNC2LI1 (dynein cytoplasmic 2 light intermediate chain 1)
- EDA (ectodysplasin A)
- EI24 (EI24 autophagy associated transmembrane protein)
- ENOSF1 (enolase superfamily member 1)
- EPOR (erythropoietin receptor)
- ERC2 (ELKS/RAB6-interacting/CAST family member 2)
- ERLIN1 (ER lipid raft associated 1)
- FAM149B1 (family with sequence similarity 149 member B1)
- FAM53C (family with sequence similarity 53 member C)
- FBXL12 (F-box and leucine rich repeat protein 12)
- FBXO9 (F-box protein 9)
- FERRY3 (FERRY endosomal RAB5 effector complex subunit 3)
- FOXC2 (forkhead box C2)
- GAR1 (GAR1 ribonucleoprotein)
- GRID2 (glutamate ionotropic receptor delta type subunit 2)
- HDGFL3 (HDGF like 3)
- HEY1 (hes related family bHLH transcription factor with YRPW motif 1)
- HLF (HLF transcription factor, PAR bZIP family member)
- HSD17B11 (hydroxysteroid 17-beta dehydrogenase 11)
- IDUA (alpha-L-iduronidase)
- IL6ST (interleukin 6 cytokine family signal transducer)
- JUN (Jun proto-oncogene, AP-1 transcription factor subunit)
- KCNK5 (potassium two pore domain channel subfamily K member 5)
- L1CAM (L1 cell adhesion molecule)
- MAIP1 (matrix AAA peptidase interacting protein 1)
- MNAT1 (MNAT1 component of CDK activating kinase)
- NAXD (NAD(P)HX dehydratase)
- NOLC1 (nucleolar and coiled-body phosphoprotein 1)
- NOTCH1 (notch receptor 1)
- OXA1L (OXA1L mitochondrial inner membrane insertase)
- PLK1 (polo like kinase 1)
- PLXNA1 (plexin A1)
- PPARG (peroxisome proliferator activated receptor gamma)
- PTK2B (protein tyrosine kinase 2 beta)
- RFPL2 (ret finger protein like 2)
- RFX1 (regulatory factor X1)
- RPL18 (ribosomal protein L18)
- SLC27A3 (solute carrier family 27 member 3)
- SMC1A (structural maintenance of chromosomes 1A)
- SNCA (synuclein alpha)
- STX1A (syntaxin 1A)
- THAP11 (THAP domain containing 11)
- TRIM13 (tripartite motif containing 13)
- UBE2C (ubiquitin conjugating enzyme E2 C)
- UNC93B1 (unc-93B1 regulator of TLR signaling)
- WASHC3 (WASH complex subunit 3)

Down-regulated or lower (36):
OXCT1, CFLAR, ARL1, COL18A1, ANK2, CCND3, AURKA, HTR3A, ASGR1, BRD3OS, GRIA3, KCNK7, HSPA13, LPGAT1, GCNT3, PDPK1, FAM234B, ICAM1, IMPG1, ARMH3, CUL3, MPP3, DSN1, RFC5, PDE4DIP,
FKBP1A, CD4, PRPF18, BCAT1, ADRA1A, CACNA1I, APOA1, GM2A, TGFB1, IL16, CYP1A1
